Organism: Homo sapiens
Source: CM4AI KOLF21J CRISPRi Gene Perturbation Atlas, Harmonizome

Up-regulated genes (269):
ABCA9 ABCG2 ACY3 ADAM2 ADAMTSL5 ADAP2 ADARB2 ADGB ADGRG1 AGER AGXT2 ANGPTL5 ANKRD63 AP3B2 APOA1 APOBEC3G ARHGAP40 ARHGEF1 ARL5C ARSH ASB10 ASTL BARX2 BSCL2 BTBD16
C12orf43 C1QTNF3 C8orf48 C9orf152 CA6 CABCOCO1 CALCB CCDC38 CCDC83 CCER2 CD209 CD274 CDCP2 CFAP53 CIAO2A CIMIP3 CIROZ CLCNKB CLEC20A CLEC4C CMTM2 CSNK2A3 CSNK2B CXCR4 CYP26C1
DACH2 DLL4 DNAAF1 DPF3 DRD2 DTX4 DUSP29 EFCAB12 EPHB3 EPOP EXD1 FAM186B FAM20B FAM228A FAM25A FAM81B FBXO39 FCMR FCN3 FDPS FER1L6 FGF16 FGR FKBP7 FOXG1
GAGE13 GBP3 GFI1B GGN GJA9 GLIPR1L2 GMNC GOLGA6B GPBAR1 GPC6 GPD1 GPR179 GPR22 GTF2A1L HADHA HECTD4 HEPN1 HHEX HPGD IDO2 IL17REL IL1RN INCA1 ING5 IRAG2
IRF6 ISCU ISLR2 ITLN1 KCNIP3 KCNK5 KCTD11 KIAA0319 KLK15 KLK3 KLK8 KLRG1 KNG1 KPNA1 KRTCAP2 LLPH LNX1 LRCH4 LRG1 LRRC4C LRRC71 LY6L LYPD5 MAEL MAPK7
MDH1B MINAR2 MOCS3 MPZL2 MRPL33 MRPL49 MUC20 MYBPC1 MYO18B MYO3B MYOM3 NAA30 NAA50 NANOS3 NAP1L4 NDFIP2 NDUFB6 NECTIN4 NEFM NID1 NKPD1 NKX2-2 NPIPB2 NPIPB9 NPNT
NR2F2 NRGN NT5DC4 NUP214 NWD1 NYX OLIG3 OR2A7 OR51M1 OR56A1 OR56A4 OR6J1 ORM2 OTOP2 P2RX2 PADI2 PARP10 PCDHB1 PCDHGB4 PCP4L1 PDF PDYN PDZD7 PHGR1 PIK3R4
PLAA PNMA6F PODN POLR3B PRDM1 PRKAG3 PTGDR2 PTGER4 PTH2 PTPN7 PURA RASGEF1A RBM15 RBM27 RHOBTB1 RNF149 RPL35 RTCB S100P SAA2 SAMD11 SATL1 SCGB1A1 SCNN1B SCNN1D
SEMA4F SENP8 SERPINA11 SFRP5 SH3TC2 SIAH3 SIRPB2 SLC25A33 SLC25A34 SLC26A7 SLC2A4 SLC38A7 SLC4A1 SLC5A9 SLC6A18 SLC6A3 SMIM31 SMIM45 SMO SPRR2B SRD5A2 SSTR5 STMN4 STX11 SULT1C2
TAGAP TAS2R5 TCF21 TDRD6 TEC TF TGM4 TGM6 TLCD2 TMEM132E TMEM236 TMEM41A TMPRSS12 TPTE2 TRAM1 TRIM42 TRIM50 TRIM55 TSN TSPAN14 TSPAN32 TSPAN9 TSSK1B TSSK4 TTLL13
TXLNB TYW3 UBE2V1 UMOD UMODL1 VCX3A VEPH1 WNT10B WNT11 XIAP XKR3 ZNF316 ZNF365 ZNF396 ZNF397 ZNF566 ZNF582 ZNF717 ZNF843

Silenced gene: BCL7C
